Set: BRD-K18724229_-666_HCC515_6.0_h_10.0_um
Species: Homo sapiens
Database: Harmonizome dataset LINCS L1000 CMAP Signatures of Differentially Expressed Genes for Small Molecules
Set type: small molecule perturbation
Association: gene-small molecule associations by differential expression of gene following small molecule perturbation
Measurement: gene expression by L1000 assay

Increased expression (55):
- IRS2 (insulin receptor substrate 2)
- TSPAN7 (tetraspanin 7)
- RGS5 (regulator of G protein signaling 5)
- BAG3 (BAG cochaperone 3)
- IL13RA1 (interleukin 13 receptor subunit alpha 1)
- RCBTB2 (RCC1 and BTB domain containing protein 2)
- TP53 (tumor protein p53)
- PITX1 (paired like homeodomain 1)
- INSR (insulin receptor)
- PRAME (PRAME nuclear receptor transcriptional regulator)
- STK17A (serine/threonine kinase 17a)
- ADAM10 (ADAM metallopeptidase domain 10)
- LBH (LBH regulator of Wnt signaling pathway)
- TNS1 (tensin 1)
- ESR1 (estrogen receptor 1)
- PAX8 (paired box 8)
- ADGRL2 (adhesion G protein-coupled receptor L2)
- CRIP1 (cysteine rich protein 1)
- EZR (ezrin)
- LAMP1 (lysosome associated membrane protein 1)
- TIPARP (TCDD inducible poly(ADP-ribose) polymerase)
- MKNK2 (MAPK interacting serine/threonine kinase 2)
- FASTKD5 (FASTK mitochondrial RNA regulator 5)
- PLIN2 (perilipin 2)
- GAS1 (growth arrest specific 1)
- ABAT (4-aminobutyrate aminotransferase)
- ID2 (inhibitor of DNA binding 2)
- TXNIP (thioredoxin interacting protein)
- AEBP1 (AE binding protein 1)
- EGR1 (early growth response 1)
- C1QTNF3 (C1q and TNF related 3)
- FOLR1 (folate receptor alpha)
- EMX2 (empty spiracles homeobox 2)
- ASPN (asporin)
- DCHS1 (dachsous cadherin-related 1)
- PAX5 (paired box 5)
- BANK1 (B cell scaffold protein with ankyrin repeats 1)
- RASA4 (RAS p21 protein activator 4)
- GOLM1 (golgi membrane protein 1)
- MMP11 (matrix metallopeptidase 11)
- CSRP2 (cysteine and glycine rich protein 2)
- LAMP5 (lysosome associated membrane protein 5)
- P2RX5 (purinergic receptor P2X 5)
- FOS (Fos proto-oncogene, AP-1 transcription factor subunit)
- IQGAP2 (IQ motif containing GTPase activating protein 2)
- THSD7A (thrombospondin type 1 domain containing 7A)
- 1060P11.3
- ZNF281 (zinc finger protein 281)
- DUSP6 (dual specificity phosphatase 6)
- ATP6V0E2 (ATPase H+ transporting V0 subunit e2)
- IGF2BP3 (insulin like growth factor 2 mRNA binding protein 3)
- LEF1 (lymphoid enhancer binding factor 1)
- ALDH1A2 (aldehyde dehydrogenase 1 family member A2)
- NHERF1 (NHERF family PDZ scaffold protein 1)
- SPOCK1 (SPARC (osteonectin), cwcv and kazal like domains proteoglycan 1)

Decreased expression (81):
- NUP62 (nucleoporin 62)
- NTRK2 (neurotrophic receptor tyrosine kinase 2)
- CHI3L1 (chitinase 3 like 1)
- PLK2 (polo like kinase 2)
- PDGFRA (platelet derived growth factor receptor alpha)
- CAV2 (caveolin 2)
- JCHAIN (joining chain of multimeric IgA and IgM)
- SOX4 (SRY-box transcription factor 4)
- BEX3 (brain expressed X-linked 3)
- CFH (complement factor H)
- SPINK1 (serine peptidase inhibitor Kazal type 1)
- RGS1 (regulator of G protein signaling 1)
- GMNN (geminin DNA replication inhibitor)
- CRYM (crystallin mu)
- EGFR (epidermal growth factor receptor)
- RRM2 (ribonucleotide reductase regulatory subunit M2)
- SCYL3 (SCY1 like pseudokinase 3)
- DICER1 (dicer 1, ribonuclease III)
- KRAS (KRas proto-oncogene, GTPase)
- SNAI2 (snail family transcriptional repressor 2)
- PDE4C (phosphodiesterase 4C)
- TFRC (transferrin receptor)
- CPA3 (carboxypeptidase A3)
- PSMG1 (proteasome assembly chaperone 1)
- BTG1 (BTG anti-proliferation factor 1)
- CCL8 (C-C motif chemokine ligand 8)
- GPRC5B (G protein-coupled receptor class C group 5 member B)
- RARRES1 (retinoic acid receptor responder 1)
- SFTPB (surfactant protein B)
- TFPI2 (tissue factor pathway inhibitor 2)
- SEMA3C (semaphorin 3C)
- IFIH1 (interferon induced with helicase C domain 1)
- POLR2H (RNA polymerase II, I and III subunit H)
- ADO (2-aminoethanethiol dioxygenase)
- LUM (lumican)
- CXCL2 (C-X-C motif chemokine ligand 2)
- KYNU (kynureninase)
- GNPTAB (N-acetylglucosamine-1-phosphate transferase subunits alpha and beta)
- SERPINA1 (serpin family A member 1)
- ATF1 (activating transcription factor 1)
- PRDX4 (peroxiredoxin 4)
- LAMP3 (lysosome associated membrane protein 3)
- NEAT1 (nuclear paraspeckle assembly transcript 1)
- ADIRF (adipogenesis regulatory factor)
- SOX9 (SRY-box transcription factor 9)
- IL1R1 (interleukin 1 receptor type 1)
- MYC (MYC proto-oncogene, bHLH transcription factor)
- TM4SF1 (transmembrane 4 L six family member 1)
- ECT2 (epithelial cell transforming 2)
- KLF5 (KLF transcription factor 5)
- ACTL6A (actin like 6A)
- PAPSS2 (3'-phosphoadenosine 5'-phosphosulfate synthase 2)
- ZNF721 (zinc finger protein 721)
- VCAM1 (vascular cell adhesion molecule 1)
- ATP8B1 (ATPase phospholipid transporting 8B1)
- TIMM9 (translocase of inner mitochondrial membrane 9)
- GGH (gamma-glutamyl hydrolase)
- SFTPA2 (surfactant protein A2)
- OLFM4 (olfactomedin 4)
- EIF1AX (eukaryotic translation initiation factor 1A X-linked)
- DMBT1 (deleted in malignant brain tumors 1)
- CFD (complement factor D)
- CLEC7A (C-type lectin domain containing 7A)
- AREG (amphiregulin)
- STEAP1 (STEAP family member 1)
- EIF4A1 (eukaryotic translation initiation factor 4A1)
- CCNB2 (cyclin B2)
- ZNF160 (zinc finger protein 160)
- NOTCH2NLA (notch 2 N-terminal like A)
- ARL4A (ARF like GTPase 4A)
- HOXA5 (homeobox A5)
- DKK1 (dickkopf Wnt signaling pathway inhibitor 1)
- N4BP2L2 (NEDD4 binding protein 2 like 2)
- SELENOP (selenoprotein P)
- C2CD5 (C2 calcium dependent domain containing 5)
- DOCK4 (dedicator of cytokinesis 4)
- CDCA4 (cell division cycle associated 4)
- FAM30A (family with sequence similarity 30 member A)
- IRS1 (insulin receptor substrate 1)
- CCL2 (C-C motif chemokine ligand 2)
- EIF5 (eukaryotic translation initiation factor 5)
